CRCGN008_HEPG2_24H:N14
Homo sapiens, Harmonizome dataset Carcinogenome Chemical Perturbation Carcinogenicity Signatures

fluconazole 10.45 um perturbation at 24 h in HEPG2 (Carcinogenome)

Set type: small molecule perturbation
Association: gene-small molecule perturbation associations by differential expression of gene following small molecule perturbation
Measurement: gene expression by L1000 assay

Increased expression (35):
LAGE3, GPATCH8, MYLK, STIMATE, KLHL21, BPHL, PPARG, ADRB2, NR3C1, HERC6, PRKCH, PRR15L, EVL, SNAP25, TIAM1, SRC, DENND2D, MAP7, CHAC1, NSDHL, USP6NL, SSR4, POLK, TAC4, RETREG3,
SHC1, ZNF185, GPC3, NOSIP, VEGFD, AOC3, DDX10, ATP6AP1, MAFK, NFATC4

Decreased expression (34):
- CDC20 (cell division cycle 20)
- UGDH (UDP-glucose 6-dehydrogenase)
- MRPS2 (mitochondrial ribosomal protein S2)
- CD320 (CD320 molecule)
- ZNF586 (zinc finger protein 586)
- RPS4Y1 (ribosomal protein S4 Y-linked 1)
- INPP1 (inositol polyphosphate-1-phosphatase)
- TLCD3A (TLC domain containing 3A)
- LDHD (lactate dehydrogenase D)
- ALDH1A1 (aldehyde dehydrogenase 1 family member A1)
- PCNA (proliferating cell nuclear antigen)
- SLC35F2 (solute carrier family 35 member F2)
- SYNGAP1 (synaptic Ras GTPase activating protein 1)
- MAPK13 (mitogen-activated protein kinase 13)
- OXA1L (OXA1L mitochondrial inner membrane insertase)
- SUPV3L1 (Suv3 like RNA helicase)
- CASP7 (caspase 7)
- DDX3Y (DEAD-box helicase 3 Y-linked)
- PPP1R26 (protein phosphatase 1 regulatory subunit 26)
- SNX11 (sorting nexin 11)
- PEG10 (paternally expressed 10)
- GOLM1 (golgi membrane protein 1)
- OXCT1 (3-oxoacid CoA-transferase 1)
- COQ4 (coenzyme Q4)
- STAU2 (staufen double-stranded RNA binding protein 2)
- STAB1 (stabilin 1)
- NLGN1 (neuroligin 1)
- NRIP1 (nuclear receptor interacting protein 1)
- ADGRG3 (adhesion G protein-coupled receptor G3)
- ANAPC2 (anaphase promoting complex subunit 2)
- REXO4 (RNA exonuclease 4)
- RTN3 (reticulon 3)
- LRP10 (LDL receptor related protein 10)
- PCSK7 (proprotein convertase subtilisin/kexin type 7)
